Organism: Homo sapiens
Source: Enrichr library LINCS L1000 Chem Pert Consensus Sigs
Set type: genes differentially expressed after treatment with a drug or compound
Resource: https://maayanlab.cloud/sigcom-lincs/#/Download

Up-regulated or higher (248):
TADA3, SPP1, GCG, SREBF2, MMP10, SLC24A3, PLAU, CA11, PLPP2, APOBEC3B, DIPK1A, SLC17A3, PDE4A, ZNF331, FKBP11, SLC39A6, MMP11, TFF1, HBD, TNFRSF12A, TESK1, AGRN, PYCR1, DEPTOR, NHERF1,
VLDLR, TOX3, RHOBTB3, CPS1, IMPDH2, AKT3, TMEM132A, PIEZO1, ACLY, FOSL2, IDH2, ST6GALNAC2, SLC7A8, E2F2, TNFRSF11B, SLC6A8, SATB2, WBP2, PEX11A, GREB1, CTNND2, WASHC4, TMEM158, DUSP5, MLPH,
SORL1, PGAP3, CKAP4, SNRPB, PFKM, CD177, STC1, AGPAT1, PTPA, FXYD2, PITX1, AOC1, YME1L1, CCNA2, CNR1, CALB2, PLCB4, RTL8A, MBP, PAN2, B4GALT3, CAMK2N1, TKT, TGM2, SOX9,
TCL1A, TSPAN12, VEGFA, CDC25B, ATXN10, APMAP, COL5A2, MCOLN1, SLC19A2, KLK11, RETSAT, INHBA, MAGEA3, NPAS2, RUNX3, PRKACB, CCND1, ATP5F1C, LGALS1, MARCKS, GRB7, PBX1, EPHA4, GREM1, TLN1,
TXNDC9, METRN, TIMM13, IPCEF1, FXYD3, SLC2A10, POLD2, SLC47A1, SNX5, NBL1, PRSS8, SCD, SPTSSA, P4HTM, NACC2, ARNT2, PMEL, CENPB, PAEP, SERPINI1, GBP1, DDAH1, APEH, PFKP, TFPI2,
CTDNEP1, IDO1, SPATS2L, TNFRSF17, PPP1R26, TST, RNASE6, TRIB2, TK1, COQ8A, RAD23B, CXCL11, PLAT, NR4A2, MAGEA6, WNT5A, ETFA, EFHD2, KRT19, TNFRSF21, BHLHE41, AMIGO2, MS4A12, PDLIM3, MYB,
IL7R, NME1, HES1, SERPINB2, SLC39A4, AGR2, MAP7, MAP3K5, PLOD2, GALNT7, AP1M2, CLDN4, ANXA6, HNMT, MRPS2, AKR7A3, CREB3L1, SLC44A4, STAP2, WT1, REPIN1, SRC, KRT8, HLTF, GNE,
NPR3, BSG, TFAP2A, GRIA2, ZDHHC4, P3H2, JOSD1, EEF1A2, FGFR4, ESPL1, TCEAL9, MEX3D, INHBB, FOXA1, CA2, ALOX5, DNAJB6, PPP1R3C, DCT, MB, SPCS1, CORO1A, RRS1, TAF15, GNAS,
PRKCA, MYBL1, DHTKD1, DNAJC12, HLA-DQA1, DPM3, PDZK1IP1, NUP85, GALNT3, ACSM3, CDC20, GNG11, HMGCS2, TTC3, SCO2, CEACAM1, TMEM176B, GATM, TCIM, SLC7A5, PKM, FJX1, PEA15, SLC4A4, ACP5,
EHF, XYLT1, PDZRN3, JCHAIN, CTSZ, PRDX4, CTSA, TMEM176A, PLXNC1, ITGA3, CNPY3, THBS1, FKBP1A, CYCS, OLFM4, RASA1, PRKAR2B, LIF, ACOT9, DAP, CHMP6, DIP2C, AKR7A2

Down-regulated or lower (246):
HEATR1, CYBA, HSPA8, FCGRT, CSTA, STEAP3, PPP1R16B, GMDS, CEP57, SERINC5, DUOX1, CFD, SELENOP, COL9A3, SCGB1A1, RECQL, GTPBP8, ELN, HAL, ABHD18, SNAPC1, CLINT1, GSN, RAB11FIP1, TOX,
CD36, LTBP2, SULT1A2, ST6GAL1, LIPG, ZNF195, GSTA1, HIPK3, FLI1, NUDT4, AKR1C3, LDB2, DUSP6, ORM1, STT3A, MEOX2, RETREG1, TF, TRIM22, RRAS2, TAOK1, TSPAN13, CLEC3B, TFPI, TMSB15A,
KCTD12, MAP1A, PIK3R3, RAD51AP1, SLPI, MGP, CASP2, INPP5F, DKK2, CSRP2, SLIT2, KLF2, FBXW12, COL14A1, NOTCH2NLA, DMD, HAUS2, PPP4R3A, CYP1A1, RHOB, AUTS2, IFI44L, BPHL, SULT1A1, BARD1,
APOA2, ALDH1A1, JMJD1C, PTGER4, FBXO2, FRY, OPHN1, ARHGDIB, AQP3, ISCU, NPTX2, PPP1R15A, ME1, CXCL14, WIF1, CRABP1, GLDC, FBLN5, CFI, CLEC2B, FABP4, SOX17, CHIC2, CHI3L1, CRIP1,
CD93, IL6ST, GALNT6, TCF7, SIRT3, MSX1, SYBU, P2RY14, DDX42, FGF13, OGN, NUDT9, DCN, SLC2A3, FKBP5, WFDC2, JRKL, ETNK1, EPAS1, AHR, MT1F, CFH, TMEM131L, EPHA3, TANK,
MT1E, PELI1, TPST2, LIMS1, ITGA10, MEF2C, THBD, MAB21L2, PTGDS, NPIPB3, GPC3, DNAJA3, SCAF4, AQP1, ADD3, ZNF721, CES1, RAC2, AGPS, F2RL1, FN1, AKR1C1, TCF4, NRN1, MFAP2,
BGN, TGFBR2, C2CD5, PPL, FABP5, NOTCH1, DIP2A, IFI6, ELK3, FRZB, NCALD, HNRNPL, HBB, NEFM, MECOM, DCLK1, ZNF160, MFAP4, AIM2, NR2C1, F13A1, MAFB, PRKCQ, AKR1C2, PLLP,
GPX7, SCGB2A1, TUBB2B, MYO1B, MSANTD2, LRP4, TMEM41B, RBM34, APOB, TMT1A, SRPX, EIF2S3, COL2A1, SERPINA1, HOXA1, TRAPPC3, ZBTB20, KRT5, CACNA2D2, SERPINA5, PROM1, IFNGR1, SOBP, RBM25, ASAP1,
ZW10, SLC7A6, MT1X, S100A8, STC2, TLR4, S100A9, MTUS1, SYT1, CHRDL1, CP, PTCH1, HGF, ADGRG2, DNMT3A, SV2C, PLBD1, CYP4B1, BCAT1, NCF2, SRGN, LMO2, TSPAN8, EIF5A, FGFR1,
PRPH, ZNF423, IL11RA, TLR2, TAC1, RELN, TXNIP, MYH11, LANCL1, SPTBN1, APOD, FGF9, VAMP1, POLR3G, PLSCR4, NR3C1, ITM2A, CLU, IFI27, GPM6B, LRRC17

Gene set: Torcetrapib
